Hif-1Α Pparα T3 Igf-1 GSE125862 2
Homo sapiens, Enrichr library RNAseq Automatic GEO Signatures Human

Study: GSE125862
Set type: genes differentially expressed between conditions of a GEO RNA-seq study

Up-regulated or higher (250):
HJV, LMOD2, NMRK2, ECHDC2, KLF15, FOLR2, OAS2, EXOG, MT-ND2, FP325317.1, STARD8, MT-CO3, MTRNR2L8, MT-CO1, FHL1, SLC2A4, CPT1B, COXFA4, PLIN5, CYP2J2, GPD1L, PPP1R3C, RP11-574E24.3, COX6C, GIMAP7,
MTRNR2L10, PTGDS, ME3, SDHB, CDK18, CKMT2, GMPR, RILP, GPX3, MYOM3, RAPGEF3, OPTN, TOM1L2, CLEC1A, CPTP, UQCRB, EIF1B, SYNPO2, MAOB, CD163, SLC4A3, EPAS1, TNNI3, DCUN1D2, SEPTIN4,
CALCOCO2, FAM50B, MAOA, ASB10, CMYA5, VWF, TMEM143, MLPH, MT-ATP6, RNASE1, MYH7, GALNT16, EIF1AY, HLF, COQ9, PROB1, MPC1, COQ10A, AQP7P5, MB, MAPKAPK3, TRIM63, MYOZ2, TNS2, SLC5A1,
NRAP, RP11-1081M5.3, TINAGL1, PCOLCE2, ATP5F1C, CLEC3B, NALF2, CFAP61, ATPAF1, ZNF106, RPL3L, VSIG4, CAMK2B, CTSD, ATP5MK, MLF1, ATP1A3, MTRNR2L12, CFLAR, HYAL1, KBTBD12, NIBAN1, C1QB, AC097374.2, RABGAP1L,
TXNIP, ISCU, TNFAIP2, TEKT4P2, MRPS25, FGF12, TMEM204, DDX3Y, AIG1, HLA-DMB, GIMAP4, NUDT8, ATP5PF, APOL3, SLC41A1, MT-ND6, TPCN1, NHERF2, NDUFB3, LPL, ADAM33, ACTN2, MYL2, GLRX, SYNM,
SLC25A4, MYH14, ADGRF5, DECR1, LARGE1, HSDL2, MTRNR2L4, PTPN3, ADI1, MLYCD, CRYAB, MTRNR2L1, RILPL1, BDH1, CMBL, COQ8A, FUNDC2, TIE1, PRELP, CKM, SIGLEC1, MT-CYB, DBNDD2, PIK3R6, AGAP2,
MTIF3, HHATL, RCAN2, SGCD, CCND2, ALDH2, STAB1, CAVIN2, HADH, ANAPC16, SLC1A3, CBX7, TRIM54, GPIHBP1, CLEC14A, C1QC, ZBTB16, SH3RF2, USHBP1, MTRNR2L6, OPLAH, HSPB8, SUCLG1, NDUFB5, CRYM,
PALMD, PDK4, ADSS1, HSPA7, SCN4B, CLIC5, MLIP, PDK2, SPARCL1, PERM1, MTATP6P1, TUBA4A, MYO7B, PATJ, SRL, RP11-96A1.4, AQP7, DIRAS1, CASQ2, MRPS18B, ENG, ACO2, LDHD, NDUFB4, PDE4DIP,
CD36, ZNF502, DOCK5, SMTN, C14orf180, GOT2, PDE1C, IGHA1, LYNX1, PARVB, C1QA, HSPB3, ADHFE1, F13A1, FGF1, PAIP2B, PGAM2, TNS1, COX6A2, HSPB2-C11orf52, S100A1, FBLN5, FABP3, LDAF1, RGCC,
DDO, MYBPC3, SLC25A20, MYOM2, DES, C6, MT-ND3, HRC, MGLL, PDE7A, JAM2, LMOD3, MYPN, PHYH, TMEM273, RPS4Y1, SDHA, SGCG, GZMH, DGLUCY, FN3K, PLIN4, COQ3, AR, SGCA

Down-regulated or lower (250):
A1CF, AC090094.1, AC096949.1, ACTBL2, ADAMTS16, ADGRA2, ADGRB2, AFF2, AGR2, AGRN, AL109923.1, AMMECR1, ANLN, ARHGAP28, ARID3A, ARSI, B4GALNT4, BASP1, BCAT1, BMP1, BMP5, C12orf75, C1QTNF6, CACNG7, CASK,
CD24, CDC20, CDH1, CDH11, CDH3, CDKN2B, CEACAM6, CENPF, CFI, CGN, CGNL1, CHSY1, CLCN5, CLDN7, CLSTN2, CNTNAP1, CNTNAP2, COL11A1, COL1A1, COL1A2, COL2A1, COL4A2, COL5A1, COL6A3, CRACD,
CSAG3, CTSE, CTSV, CUX2, DACT1, DAPK1, DCHS1, DGKI, DGKK, DHRS9, DLG5, DOK4, DPYSL3, DRP2, E2F7, EFNB3, EGFL6, EMILIN1, ENC1, EPCAM, EPHB2, ETV5, EVX1, FADS2, FGF13,
FKBP10, FLRT2, FOXA1, FOXA2, FOXA3, FRAS1, FSCN1, GALNT2, GDF2, GOLM1, GPC6, GPR158, GUCA1A, HABP2, HACD3, HAS2, HMGA2, HMGB3, HMGCR, HNF4A, HOXA13, HUNK, IGF2, IGF2BP1, IGF2BP2,
IGSF3, INPP5F, ISX, ITGA11, ITGA3, ITGA8, KCNH7, KDM5B, KEL, KIF26B, KIFC1, KLK6, KRT19, LAMA1, LAMC2, LMNB1, LOXL2, LOXL4, LRRC4B, LRRN4, LRRTM1, LYPD6B, MAGEA2, MAGEA4, MAGED1,
MAGED4, MAGED4B, MEIS3, MELK, MEST, MEX3A, MFAP2, MID1, MKI67, MMP10, MMP14, MRC2, MXRA5, MYO1D, MYRF, NID2, NIPAL4, NOL4L, NONO, NPW, NR1H4, NRAS, NREP, NRG3, NRP2,
NYNRIN, OR2I1, P2RX1, P3H4, PAPPA, PCDH10, PCDH8, PCDHA12, PCDHB2, PDIA4, PDYN, PEG10, PGRMC1, PHGDH, PHOX2A, PIEZO2, PLAT, PLPPR5, PLXNA4, PNOC, PRR15L, PRSS1, PRSS2, PRSS22, PSAT1,
PTGIS, PTHLH, PTK7, PTPN13, PTPRF, PTPRN, PVALB, PXDN, PYCR1, RAB3B, RAI14, RASSF5, RCN1, RGS4, RIMS3, RIPK4, ROBO2, RP11-350D17.3, RTL1, RUNX1, SCG2, SCG5, SCUBE3, SEC24D, SERPINA1,
SERPINA5, SERPINA7, SEZ6L2, SHD, SLC44A4, SLC7A3, SMARCC1, SNCAIP, SOX4, SPINT1, SPINT2, SPP1, SQLE, ST14, STARD4, STC2, STMN2, STRA6, SULF1, SULT1E1, SV2A, SYT1, TAFA4, TANC2, TDO2,
TENM3, TENM4, TET3, TFPI2, TGFB2, TGFBI, TM4SF4, TMEM132A, TNC, TNFRSF21, TPX2, TRO, TSPAN6, TTYH3, TUBB2B, TUBB3, UBE2C, UGDH, UGT2A3, UNC93A, VASH1, WASF1, WDR72, WWC1, XXYLT1
